Gene set: etanercept homo sapiens gpl570 gse41663 chdir
Species: Homo sapiens
Database: Enrichr library Drug Perturbations from GEO 2014
Study: GSE41663
Set type: genes differentially expressed after treatment with a drug or compound
Resource: http://www.ncbi.nlm.nih.gov/geo/

Up-regulated or higher (53):
NFE2L2 H3P6 HNRNPH1 FABP4 KRTAP9-8 GATM KRTAP1-3 CD36 KRT6C LILRB1 ADIPOQ PROM2 SCARA5 EFEMP1 CALM2 S100A7A KRT31 IFITM2 S100A9 KRT34 KRTAP11-1 KRT17 SLC6A14 TINAGL1 ADH1B
KRTAP3-1 APP LUM KRTAP7-1 MPZL2 KRTAP1-5 KRT33B SPRR2G FTL IGFBP7 CCL18 KRT16 ZFP36 PDK4 EGR1 CDC50A DCD KRTAP8-1 LCE3D HLA-DQA1 AQP3 XIST NPTN PRR9 RNASE4
PLA2G2A COL3A1 KRTAP19-3

Down-regulated or lower (61):
ACSBG1, ALKBH5, ANKRD13A, AZGP1, B4GALT1, C5orf46, CHI3L1, COL5A1, CRA, CTTN, DDX3Y, DIO2, EBP, EME2, FABP7, FGFR3, FNTB, GDI2, GM2A, HINT1, IGK, KDM5D, LOC100505497, LOC402057, LOC729599,
LRRFIP2, MAP4, MIR205HG, MIR23AHG, NKTR, PDLIM5, PLCXD1, PM20D1, PRDX6, PSMA1, PSMB4, PTMA, PTPRK, RBM6, RPL12, RPL23A, RPL32, RPL36A, RPL37A, RPL7A, RPS17, RREB1, SCAF11, SDHAP2, SET,
SFPQ, SLC2A1, SNHG29, SRSF1, TCHH, THRSP, TMED4, TP53INP2, TREML4, UBA52, WBP1L
